Organism: Homo sapiens
Source: Harmonizome dataset CMAP Signatures of Differentially Expressed Genes for Small Molecules
Set type: small molecule perturbation
Association: gene-small molecule associations by differential expression of gene following small molecule perturbation
Measurement: gene expression by microarray

Increased expression (100):
- CCN1 (cellular communication network factor 1)
- CDKAL1 (CDKAL1 threonylcarbamoyladenosine tRNA methylthiotransferase)
- BHLHE40 (basic helix-loop-helix family member e40)
- HDAC5 (histone deacetylase 5)
- TRAK1 (trafficking kinesin protein 1)
- APOE (apolipoprotein E)
- SOX2 (SRY-box transcription factor 2)
- SPRY2 (sprouty RTK signaling antagonist 2)
- EPB41 (erythrocyte membrane protein band 4.1)
- KAZALD1 (Kazal type serine peptidase inhibitor domain 1)
- CALHM2 (calcium homeostasis modulator family member 2)
- TCP10L (t-complex 10 like)
- MED9 (mediator complex subunit 9)
- ZNF471 (zinc finger protein 471)
- SIK3 (SIK family kinase 3)
- MST1 (macrophage stimulating 1)
- HBP1 (HMG-box transcription factor 1)
- AGAP2 (ArfGAP with GTPase domain, ankyrin repeat and PH domain 2)
- ZNF16 (zinc finger protein 16)
- PDE11A (phosphodiesterase 11A)
- ANXA1 (annexin A1)
- C14orf93 (chromosome 14 open reading frame 93)
- BTBD8 (BTB domain containing 8)
- GRB7 (growth factor receptor bound protein 7)
- CCP110 (centriolar coiled-coil protein 110)
- TAF6L (TATA-box binding protein associated factor 6 like)
- KLHL24 (kelch like family member 24)
- ESR1 (estrogen receptor 1)
- NEBL (nebulette)
- ZSCAN2 (zinc finger and SCAN domain containing 2)
- CUL4B (cullin 4B)
- CACNB1 (calcium voltage-gated channel auxiliary subunit beta 1)
- FGF20 (fibroblast growth factor 20)
- SYT13 (synaptotagmin 13)
- ZFP30 (ZFP30 zinc finger protein)
- NOP16 (NOP16 nucleolar protein)
- MAFF (MAF bZIP transcription factor F)
- PCDHB17P (protocadherin beta 17 pseudogene)
- GRM4 (glutamate metabotropic receptor 4)
- NEDD9 (neural precursor cell expressed, developmentally down-regulated 9)
- IPO8 (importin 8)
- TBC1D2 (TBC1 domain family member 2)
- CD55 (CD55 molecule (Cromer blood group))
- COQ8A (coenzyme Q8A)
- GNAS (GNAS complex locus)
- TNFRSF11A (TNF receptor superfamily member 11a)
- MYCNOS (MYCN opposite strand)
- LMCD1 (LIM and cysteine rich domains 1)
- SFI1 (SFI1 centrin binding protein)
- KCNA5 (potassium voltage-gated channel subfamily A member 5)
- CCDC28A (coiled-coil domain containing 28A)
- SPSB3 (splA/ryanodine receptor domain and SOCS box containing 3)
- FAM174B (family with sequence similarity 174 member B)
- RPS6KA5 (ribosomal protein S6 kinase A5)
- ARR3 (arrestin 3)
- CLDN17 (claudin 17)
- DUSP4 (dual specificity phosphatase 4)
- GBP2 (guanylate binding protein 2)
- GPR87 (G protein-coupled receptor 87)
- IL17RC (interleukin 17 receptor C)
- CYP1A1 (cytochrome P450 family 1 subfamily A member 1)
- IRS2 (insulin receptor substrate 2)
- PPP1R15A (protein phosphatase 1 regulatory subunit 15A)
- C1orf54 (chromosome 1 open reading frame 54)
- APOLD1 (apolipoprotein L domain containing 1)
- CLEC2B (C-type lectin domain family 2 member B)
- ATG13 (autophagy related 13)
- ZNF432 (zinc finger protein 432)
- SNAI2 (snail family transcriptional repressor 2)
- MOCS1 (molybdenum cofactor synthesis 1)
- ING4 (inhibitor of growth family member 4)
- RECQL5 (RecQ like helicase 5)
- MMP14 (matrix metallopeptidase 14)
- ZFP36L2 (ZFP36 like 2 zinc finger CCCH-type)
- STON1 (stonin 1)
- PSMB1 (proteasome 20S subunit beta 1)
- PNRC1 (proline rich nuclear receptor coactivator 1)
- TRAIP (TRAF interacting protein)
- SENP3 (SUMO specific peptidase 3)
- RELB (RELB proto-oncogene, NF-kB subunit)
- LARP6 (La ribonucleoprotein 6, translational regulator)
- ATP8B2 (ATPase phospholipid transporting 8B2)
- PKD2L2 (polycystin 2 like 2, transient receptor potential cation channel)
- TM4SF1 (transmembrane 4 L six family member 1)
- ANKMY1 (ankyrin repeat and MYND domain containing 1)
- CYLD (CYLD lysine 63 deubiquitinase)
- PRSS50 (serine protease 50)
- MAPK8IP3 (mitogen-activated protein kinase 8 interacting protein 3)
- KCNMA1 (potassium calcium-activated channel subfamily M alpha 1)
- DACH1 (dachshund family transcription factor 1)
- RGS6 (regulator of G protein signaling 6)
- ERN2 (endoplasmic reticulum to nucleus signaling 2)
- IFNA6 (interferon alpha 6)
- CCNG2 (cyclin G2)
- NEAT1 (nuclear paraspeckle assembly transcript 1)
- RFTN1 (raftlin, lipid raft linker 1)
- UPK3A (uroplakin 3A)
- ADGRB2 (adhesion G protein-coupled receptor B2)
- TMC5 (transmembrane channel like 5)
- TMPRSS4 (transmembrane serine protease 4)

Decreased expression (96):
ACTR3B, ACTR5, ALDH1B1, ALKBH4, AMD1, ARHGEF17, BFSP1, BPGM, CASP3, CCNE1, CHAC1, CLSPN, CPOX, CPSF7, CSAD, DFFB, DIP2A, DLST, DNAJA1, DOLK, ETAA1, EXOSC9, FAM53B, FASTKD5, FBXO31,
FICD, FRS2, FUT1, GATC, GFOD1, GNA13, HDHD3, HELLS, HSPA2, IFRD1, IL17RB, KLHL2, LMNB2, MAIP1, MCM10, MFSD12, MGAT1, MIR22HG, MMP9, MRM1, MRPL44, MTERF1, NFE2L3, NIP7, NKAIN1,
NOP2, OBI1, P2RY2, P2RY6, PACSIN3, PARD6A, PGP, PHLDA2, PIM2, PLA2G15, POLR1B, PPIF, PPP4R3B, PRICKLE3, PRPF38B, PUS1, RASSF1, RBM38, RGS19, RPH3AL, RRS1, SGK1, SKA1, SLC10A3, SLC22A5,
SLC25A44, SNHG3, SOBP, SYT17, THUMPD2, TMEM186, TOE1, TRAPPC14, TRMU, UAP1L1, UBE2G2, UGGT2, UTP20, VGF, ZNF107, ZNF143, ZNF254, ZNF268, ZNF574, ZNF675, ZNF721

Set: quinostatin-865
